# GSE233679 5 V 9 NICOTINAMIDE HUMAN

Organism: Homo sapiens
Source: Enrichr library RummaGEO DrugPerturbations 2025
Set type: genes differentially expressed after treatment with a drug or compound
Resource: https://rummageo.com/

Up-regulated or higher (536):
ABAT, ABCA8, ABHD3, ABI3BP, ACSL1, ACTA2, ADAM10, ADAM12, ADAM19, ADAM9, ADAMTS1, ADAMTS6, ADAR, ADARB1, ADCY7, ADGRE5, ADRA1B, AFAP1, AJUBA, AK4, ALCAM, ALDH1A2, AMIGO2, ANGPTL4, ANK3,
ANKLE2, ANKRD1, ANTXR1, ANXA1, ANXA10, AOPEP, APBB2, AREG, ARHGAP9, ARHGDIB, ARHGEF26, ARHGEF3, ASAP2, ATP13A3, ATP2A3, B2M, B4GALT1, BDNF, BEX2, BHLHE40, BICC1, BLTP3A, BNC1, C19orf33, C1orf198,
C1QTNF1, C1S, C3AR1, C8orf48, CACNG8, CADM3, CALD1, CAP1, CAPRIN2, CARD11, CCDC80, CCDC85A, CCN2, CCNA1, CCND3, CCNYL1, CD200, CD274, CDC42SE1, CDH10, CDH11, CDH2, CDH6, CDK14, CELSR1,
CEMIP2, CFH, CHST3, CHSY1, CKAP4, CLDN1, CLIC3, CMPK2, CNTN1, COL3A1, COL4A1, COL4A2, COL4A4, COL4A6, COL5A1, COL5A2, COL8A1, COPG2, CORO2A, CPA4, CRIM1, CRYZ, CSGALNACT2, CTPS1, CXCL1,
CXCL10, CXCL8, DAAM1, DAPK1, DAW1, DCLK1, DDIT4, DDX60, DDX60L, DGKI, DHRS3, DHRS9, DHX58, DIO2, DKK1, DMD, DNAJC1, DNER, DPP4, DPP9, DPYSL3, DSC3, DTX3L, EBF3, EBNA1BP2,
ECHDC2, EDA2R, EDIL3, EDN1, EFEMP1, EFNA5, EIF2AK2, EIF2S2, EMB, EMC7, ENC1, EPB41L3, EPDR1, EPHA3, EPHB6, EPS8, EPSTI1, ERAP2, ERCC6, ERLIN1, ERP44, EXT2, EZR, F3, FAH,
FAM167A, FAM177A1, FBLN2, FBLN5, FBN1, FERMT2, FGL2, FIBIN, FILIP1L, FKBP5, FLII, FMNL3, FNDC3B, FSTL1, FUCA1, FUCA2, FUT8, GABBR2, GALC, GALNT10, GALNT2, GATA4, GATA6, GBP1, GCNT1,
GDF6, GHITM, GLIPR2, GLRX, GOLM1, GPNMB, GPR107, GPR65, GPRC5A, GPRC5B, GRIN2D, GUCY1A2, GULP1, H3-7, HAND2, HAUS4, HEG1, HERC6, HERPUD1, HHIP, HIF3A, HLA-B, HMGN4, HOOK2, HSPB8,
ICAM1, IFI27, IFI35, IFI44, IFIH1, IFIT1, IFIT5, IFITM3, IFNAR2, IGFBP3, IGFBP7, IKZF2, IL10RB, IL1B, IL1RAP, IQCK, IRAK3, IRF9, IRGQ, IRS2, ISG15, ITGA11, ITGA4, ITGB8, ITPRIP,
ITSN1, JADE2, JAG1, KBTBD11, KCNH5, KLHL4, KLKB1, KRT18, KRT7, KRT8, LACTB, LAMA2, LAMA4, LAMC2, LANCL2, LAP3, LATS2, LDHA, LGMN, LIMA1, LITAF, LMCD1, LOC102724428, LOX, LOXL3,
LPXN, LRP12, LTBP3, LUZP1, LY6E, LYPD1, MAN2A1, MAOA, MAP1LC3B, MAP2K1, MAPRE2, MARCHF4, MATN2, MCC, MCFD2, MEGF6, MELTF, MESD, MEST, MGARP, MICAL2, MICB, MLLT11, MN1, MOGAT2,
MOK, MPPE1, MPZL1, MSRB3, MXD1, MYADM, MYH1, MYH10, MYH13, MYH8, MYL12A, MYRF, NAV1, NAV2, NBPF10, NCAM2, NCSTN, NDUFC2, NEBL, NECAP1, NEDD9, NEK7, NEK9, NF2, NFKBIZ,
NGF, NHSL1, NIPA1, NIPAL1, NMI, NOTCH2NLB, NPTXR, NPY4R2, NQO2, NRCAM, NRXN3, NSG1, NUAK1, NUDT18, OAS1, OAS2, OAS3, OPTN, OR2W3, OSBPL3, OTULINL, OXTR, P4HA3, PACS1, PALLD,
PAPPA, PAPSS2, PARP12, PARP14, PARP9, PAWR, PCDH10, PCDH9, PDCD1LG2, PDE10A, PDE4DIP, PDGFC, PDGFRA, PDLIM3, PDLIM5, PDPN, PIEZO2, PIP4K2C, PKP2, PLA2G4A, PLAAT3, PLAAT4, PLAT, PLEK2, PLK2,
PLOD2, PLSCR1, PLXDC2, PMP22, PNKD, PNPT1, POFUT1, POGLUT1, PON2, POSTN, PPP1R3C, PPP3CA, PRDX4, PRNP, PRR15, PRR5L, PRSS23, PRUNE2, PSD4, PSTPIP2, PTGFRN, PTGS1, PTPN1, PTPRJ, PTTG1IP,
PTX3, PVR, PYGL, RAC2, RAD23B, RARA, RARRES1, RBMS1, RECK, RFLNA, RFT1, RGS2, RHBDF2, RHOBTB3, RIGI, RNF150, RORA, RPL9, RPS6KA2, RSPRY1, SAMD9, SAMD9L, SAMHD1, SCARB2, SCG2,
SCO2, SEC14L1, SEC14L2, SEC14L3, SECTM1, SEL1L3, SEMA3C, SEMA3D, SERPINE1, SERPINE2, SGCE, SGK1, SH2D4A, SHC3, SIPA1L1, SIRPA, SLC16A4, SLC19A2, SLC20A2, SLC22A3, SLC22A5, SLC25A21, SLC26A2, SLC31A1, SLC35F3,
SLC35G2, SLC39A14, SLC71A2, SLC7A2, SLC7A5, SLC7A6, SLIT2, SLIT3, SLTM, SMAD7, SMIM29, SNAI1, SOX17, SP100, SP140L, SPART, SPCS1, SPECC1, SPOCK1, SQOR, SRGN, SRPX2, SS18, ST18, ST3GAL5,
STAT1, STAT2, STC2, STK24, STXBP2, SULF1, SULT1A1, SULT1B1, SULT1E1, SUSD6, SVEP1, TAGLN, TANC2, TAPBP, TBX15, TBX18, TBX20, TDRD7, TENM2, TEX2, TFAP2A, TFPI2, TGFB2, TGFBI, TGFBR2,
THBS1, THNSL2, TIPARP, TLR4, TM2D2, TM7SF3, TMEM14B, TMEM156, TMEM164, TMEM165, TMEM171, TMEM50A, TMTC1, TNFAIP6, TNFRSF21, TNIK, TNS1, TPK1, TPM1, TRAM2, TRANK1, TRIM14, TRIM21, TRIM22, TRIM25,
TRIM5, TRIM62, TSC22D3, TSPAN13, TSPAN14, TSPAN3, TSPAN8, TTYH2, TUFT1, TXNIP, TXNRD1, UBE2H, UBXN2B, UGCG, UNC5B, USP18, VANGL2, VDAC1, VEPH1, VSTM2L, WARS1, WNK4, WT1, XAF1, XBP1,
ZBTB16, ZC3HAV1, ZFHX4, ZFPM2, ZNF175, ZNF185, ZNF274, ZNF641, ZNFX1, ZNG1A, ZXDB

Down-regulated or lower (1664):
A2M, ABCA13, ABCA3, ABCC1, ABCC4, ABCC9, ABCG2, ABI3, ABLIM1, ABLIM3, ACACA, ACAN, ACD, ACE, ACER2, ACKR3, ACR, ACSM3, ACSS1, ACTRT3, ACVRL1, ADAM22, ADAM23, ADAM33, ADAMTS18,
ADAMTS2, ADAMTS4, ADAMTS9, ADAMTSL1, ADAT1, ADCY4, ADCYAP1R1, ADGRA3, ADGRF5, ADGRG1, ADGRL2, ADHFE1, ADM, ADM5, ADORA2A, ADPRHL1, ADRA1D, ADRB2, AFAP1L1, AFAP1L2, AFF3, AGAP1, AGBL5, AGO1, AGPAT4,
AGPAT5, AHR, AHRR, AIF1L, AJAP1, AK5, AKAP12, AKR7A2, ALDH1A1, ALDH2, ALDH3A1, ALDH7A1, ALDOC, ALPK3, AMOTL1, ANGPT2, ANGPTL2, ANK1, ANKLE1, ANKRD10, ANKRD13A, ANKRD13B, ANKRD18A, ANKRD18B, ANKRD33,
ANKRD33B, ANKRD34A, ANKRD65, ANO1, ANO2, ANO3, ANP32A, AP1S2, AP3M2, APBA1, APBA2, APBB1, APCDD1, APELA, APEX1, APH1B, APLN, APP, APPL2, ARFGEF3, ARGLU1, ARHGAP17, ARHGAP22, ARHGAP24, ARHGAP27,
ARHGAP28, ARHGAP31, ARHGAP33, ARHGAP4, ARHGAP44, ARHGEF10L, ARHGEF15, ARHGEF17, ARHGEF2, ARHGEF40, ARHGEF6, ARID5B, ARL10, ARL4A, ARL4C, ARL4D, ARMCX2, ARMCX5-GPRASP2, ARMCX6, ARMH4, ARRB1, ARRB2, ARVCF, ASB9, ASRGL1,
ATAT1, ATP1B1, ATP2B1, ATP2B4, ATP8A1, ATP8B1, ATP8B2, ATP8B4, ATP9A, ATPAF2, AUTS2, B3GNT8, BAALC, BACC1, BACE2, BACH2, BAHCC1, BATF3, BCAM, BCL2L11, BCL6B, BCL7A, BCL9, BEX3, BEX4,
BID, BIN3, BIRC5, BLTP2, BMERB1, BMF, BMX, BRD1, BRD3, BRD8, BRSK1, BTBD18, BTG1, BUD13, C11orf68, C12orf75, C14orf132, C14orf39, C14orf93, C17orf78, C1orf115, C1orf54, C1QTNF5, C1QTNF6, C20orf96,
C2CD2, C2CD4B, C3orf70, C4orf46, CA3, CA4, CA8, CAB39L, CABLES2, CACHD1, CACNB3, CALCRL, CAMK1, CAMK1G, CAMK2D, CAMK2G, CAMKK2, CAPN11, CAPN2, CAPN5, CARD16, CARD8, CASC3, CASP10, CASP12,
CASP2, CASP4, CASP9, CASZ1, CAV1, CAVIN2, CAVIN3, CBX1, CBX2, CCDC102B, CCDC106, CCDC120, CCDC149, CCDC178, CCDC184, CCDC3, CCDC71L, CCDC88C, CCDC92, CCL14, CCM2L, CCNB2, CCND2, CCNJL, CCSER1,
CCZ1B, CD109, CD34, CD37, CD4, CD40, CD44, CD82, CD9, CD93, CDC25B, CDCA3, CDCA5, CDCA7, CDCP1, CDH13, CDH24, CDH5, CDHR1, CDIN1, CDIP1, CDK11A, CDK15, CDK19, CDK2AP1,
CDK4, CDKN2C, CEACAM21, CERK, CETN2, CETP, CFDP1, CFI, CFTR, CGNL1, CHCHD6, CHD3, CHN1, CHRM2, CHST1, CHST15, CHST2, CIDEA, CIROP, CITED2, CKB, CLDN10, CLDN5, CLDN7, CLEC14A,
CLEC1A, CLEC1B, CLEC2D, CLIP2, CLIP3, CLMP, CLSTN3, CLU, CMIP, CNIH2, CNKSR3, CNN3, CNNM1, CNOT8, CNRIP1, COL12A1, COL15A1, COL18A1, COL27A1, COL5A3, COL6A1, COL6A2, COL6A3, COL7A1, COL9A2,
COL9A3, COLEC12, COLGALT2, COMMD7, CORIN, CORO2B, COTL1, CPA4, CPE, CPED1, CPNE1, CPNE2, CPNE5, CPSF6, CPT1C, CPXM1, CRACD, CRACDL, CRADD, CREB3L2, CREG2, CRTAC1, CRTC3, CRYAB, CRYBG1,
CSDE1, CSF2RB, CSGALNACT1, CSNK2A2, CSPG4, CSRP2, CST1, CTHRC1, CTNNAL1, CTNNBIP1, CTSB, CTSF, CTTNBP2, CTXN1, CUL4A, CUL9, CXCR4, CXXC5, CYB561, CYB5A, CYFIP1, CYFIP2, CYP1A1, CYP27A1, CYTH1,
CYTL1, CYYR1, DAB2, DAB2IP, DACH1, DACH2, DAGLA, DAXX, DBI, DBNDD2, DCC, DCHS1, DCLK2, DDAH2, DDR2, DENND11, DENND2B, DENND3, DEPP1, DGKG, DHCR24, DHDDS, DIAPH2, DIP2C, DIPK1B,
DIPK2B, DIRAS1, DIRAS3, DISC1, DISP1, DKK3, DLGAP4, DLL4, DMKN, DNALI1, DNM1, DNPEP, DOC2B, DOCK1, DOCK6, DOCK9, DOK5, DOP1B, DOT1L, DPF3, DRD1, DSC3, DSCAM, DSPP, DTNA,
DTX4, DTYMK, DUSP10, DUSP14, DUSP4, DUSP5, DUSP6, DVL2, DYNC1I2, DYNC2I2, DYRK2, DYRK3, DYSF, DZIP1, DZIP1L, E2F1, E2F8, EARS2, EBF1, EBPL, ECI2, ECM1, EDNRA, EFCC1, EFHD2,
EFNA1, EFNB2, EFNB3, EFS, EGFR, EHBP1, EHD2, EHD3, EID1, EIF2B2, EIF4B, ELAPOR2, ELFN1, ELFN2, ELMO1, EMCN, EML1, EMP1, EMP2, ENO2, ENPP1, ENPP2, ENTPD1, ENTREP3, EPAS1,
EPB41L5, EPHA4, EPHB4, EPHX4, EPOR, ERC1, EREG, ERFE, ERG, ERG28, ERV3-1, ESAM, ESM1, ETDA, ETV1, ETV4, EVA1A, EXOC3L1, EXOC6, EXT1, EYA4, F2R, FABP4, FABP5, FADS2,
FAM107A, FAM107B, FAM110D, FAM124A, FAM124B, FAM13A, FAM162B, FAM167B, FAM168B, FAM171A1, FAM171A2, FAM180A, FAM20C, FAM78A, FAM89A, FARP1, FASN, FAXDC2, FBXL7, FBXO27, FBXW8, FCGRT, FCHSD2, FDFT1, FDPS,
FGD5, FGF1, FGF16, FGF20, FGF5, FGFR1, FKBP1A, FLCN, FLG, FLRT3, FLT1, FLT4, FMN1, FMN2, FMNL3, FMOD, FNDC4, FOCAD, FOLH1, FOSL1, FOXD1, FOXF1, FOXF2, FOXK1, FOXL1,
FOXM1, FOXO3B, FOXP1, FOXP2, FOXRED2, FRAS1, FRAT1, FRMD3, FRMD4B, FRY, FRZB, FST, FYN, FZD1, FZD7, FZD9, G0S2, GAA, GAB2, GABARAP, GABBR1, GABRA2, GABRB1, GABRP, GAL3ST4,
GALNT18, GALNT6, GAP43, GASK1B, GATA2, GBP2, GBX2, GCNT2, GDF11, GDF3, GDF5, GDPD5, GFOD2, GFPT2, GHR, GIMAP1, GIMAP2, GIMAP4, GIMAP5, GIMAP6, GIMAP7, GIMAP8, GIPC2, GIPC3, GIT2,
GJA4, GJA5, GJD3, GLCCI1, GLI3, GLIS1, GLT8D2, GLUL, GMFG, GMNN, GNA14, GNE, GNG2, GNS, GOLGA8A, GPC1, GPC6, GPIHBP1, GPM6B, GPR160, GPR161, GPR162, GPR37, GPR85, GPRIN1,
GPRIN3, GPSM1, GPX3, GRAP, GRAPL, GRB10, GREM1, GREM2, GRIA1, GRID2, GRK5, GRPR, GSE1, GSN, GTF3A, H2AZ1, H2AZ2, H3C7, H6PD, HAS2, HBEGF, HCFC1R1, HCLS1, HDAC1, HDAC5,
HDGF, HEBP1, HECW1, HECW2, HES2, HEY1, HGSNAT, HID1, HILPDA, HIP1, HIPK2, HIVEP3, HLA-DRB1, HLX, HMCN1, HMG20B, HMGA1, HMGB3, HMGCR, HMGCS1, HMOX1, HMSD, HNRNPA0, HNRNPUL1, HNRNPUL2,
HOMER3, HOPX, HOXA10, HOXA2, HOXA3, HOXA5, HOXA6, HOXA7, HOXA9, HOXB2, HOXB3, HOXB4, HOXB5, HOXB6, HOXB7, HPCAL1, HPN, HS1BP3, HS3ST3A1, HS3ST3B1, HSD17B14, HSD3B7, HSPA12A, HSPB6, HSPG2,
HTATSF1, HTR7, HTRA1, HTRA3, ICA1, ICAM2, ID2, IDH1, IDH2, IFFO1, IFT122, IFT57, IGF2BP3, IGFBP2, IL33R, IL3RA, IL7R, IMMT, ING4, INHBA, INKA1, INKA2, INO80C, INPP5D, INSC,
INSIG1, INSR, INSYN2A, IPO9, IRX2, ISCU, ITGA10, ITGA6, ITGA7, ITGA8, ITGB1BP1, ITGBL1, ITPKB, ITPR3, ITPRID2, ITPRIPL1, JAG2, JAK1, JAKMIP2, JAM2, JCAD, JRK, JUN, JUP, KALRN,
KANK3, KAT6B, KAT7, KAZN, KCNA6, KCND1, KCNF1, KCNG1, KCNG3, KCNH8, KCNJ2, KCNJ8, KCNK2, KCNMA1, KCNN2, KCNN3, KCNS3, KCTD10, KCTD3, KDM1A, KDM2B, KDM3B, KDM6B, KDR, KHK,
KHSRP, KIAA0040, KIAA1217, KIAA1549L, KIAA1614, KIF13A, KIF17, KIF19, KIF21B, KIF26A, KIF3C, KIF4A, KITLG, KL, KLF11, KLHDC8B, KLHL24, KLHL3, KLHL6, KLRG1, KRABD2, KRT19, KRT3, KRT80, KSR2,
KXD1, L3MBTL3, LAMA4, LAMB3, LAMC1, LAPTM5, LAYN, LCP2, LDB2, LDLRAD2, LEPROT, LGALS3, LHX6, LIAT1, LIMCH1, LIMD1, LIN7A, LIPE, LIPG, LMBR1, LMNB1, LMO2, LMO4, LMTK1, LONP1,
LONRF3, LOXL2, LPAR1, LPAR6, LPIN1, LPIN2, LRATD1, LRATD2, LRCH1, LRCH2, LRFN5, LRP8, LRRC17, LRRC20, LRRC27, LRRC32, LRRC37A3, LRRC4, LRRC55, LRRC70, LRRC8C, LRRN1, LRRTM2, LSAMP, LSP1,
LTBP1, LTBP4, LY6K, LY75-CD302, LYPD6, LYVE1, LZTS1, LZTS2, MAF, MALL, MAMDC2, MAML3, MAN1A1, MAP2K3, MAP2K6, MAP3K12, MAP3K20, MAP3K5, MAP4K2, MAP4K4, MAPK8IP1, MARCKSL1, MAST4, MCAM, MCF2L,
MCM7, MCTP1, MCUR1, MEAF6, MEAK7, MED12, MED13L, MED28, MEF2C, MEIS1, MEIS2, MEOX2, MERTK, METAP1, METTL27, METTL9, MEX3A, MEX3B, MEX3D, MFGE8, MFHAS1, MFNG, MGAT4A, MGP, MGST3,
MID1IP1, MIMS2, MINDY4, MLPH, MMAB, MMD, MMP1, MMP10, MMRN1, MMRN2, MOB3C, MOSPD3, MOXD1, MPP3, MPZL2, MRC1, MREG, MRGBP, MRGPRF, MRPS6, MRTFB, MSANTD3, MSANTD3-TMEFF1, MTCL2, MTFR1L,
MTIF3, MTSS1, MTSS2, MTURN, MTUS1, MUSK, MVK, MXRA5, MXRA8, MYCBP2, MYL6B, MYLIP, MYLK, MYO10, MYO1B, MYO1D, MYO5A, MYO5C, MYOF, MYRIP, MYZAP, N4BP3, NAB2, NACAD, NALF1,
NANOS3, NAPRT, NASP, NAV3, NBPF10, NBPF15, NBPF20, NBPF26, NCAM1, NCAPH, NCK2, NCOA3, NCS1, NDN, NDNF, NDRG1, NDRG4, NDST1, NDUFA6, NECTIN1, NEK2, NEK3, NELFCD, NEO1, NES,
NETO2, NEURL1B, NEXN, NFATC2, NFIL3, NFYA, NHERF2, NHSL2, NIBAN1, NIN, NINL, NKAIN3, NKX6-1, NLGN4Y, NLRP1, NMT2, NNAT, NNT, NOSTRIN, NOTCH1, NOTCH2NLR, NOTCH3, NOTCH4, NOVA2, NPBWR1,
NPFFR2, NPR1, NPRL3, NPY2R, NR1D1, NR1D2, NR2F2, NR3C2, NR4A1, NR5A2, NRARP, NRG1, NRGN, NRK, NRM, NRN1, NRROS, NSD2, NTAN1, NTNG2, NTSR1, NUAK2, NUDT10, NUDT14, NUDT3,
NUDT4B, NUP210, NUPR1, NXN, OAF, OAZ2, OCA2, OGN, OLFM2, OLFML2B, OLFML3, OMP, OPRL1, OR51E2, ORAI2, OSBP2, OSBPL1A, OSBPL5, OSR1, OTUD3, OXSR1, PABPN1, PAFAH1B3, PAG1, PALD1,
PALM, PAMR1, PANX1, PAQR5, PAQR8, PARD6G, PARP1, PAX9, PBX2, PCCA, PCDH1, PCDH12, PCDH18, PCDH7, PCDHA3, PCDHB6, PCDHGA10, PCDHGA11, PCDHGA4, PCDHGA5, PCDHGA6, PCDHGA9, PCDHGB5, PCDHGB6, PCDHGB7,
PCDHGC3, PCED1A, PCOLCE, PDCL3, PDE2A, PDE3A, PDE3B, PDE4B, PDE5A, PDE7A, PDE9A, PDGFRB, PDK3, PDP2, PDPK1, PDPR, PDZD2, PDZRN3, PECAM1, PELI2, PEX5, PEX6, PFKFB3, PFKFB4, PGAP4,
PGF, PHACTR1, PHC1, PHC2, PHEX, PHGDH, PHLDA1, PIK3C2B, PIK3CG, PIK3R3, PIM3, PIMREG, PIP5KL1, PIR, PITPNC1, PITPNM3, PKD1L1, PKIG, PKN1, PKN3, PKNOX1, PKP1, PLA2G3, PLA2G4C, PLAU,
PLAUR, PLCB1, PLCB2, PLCB4, PLCD1, PLCD3, PLCG1, PLCG2, PLCH2, PLEKHA6, PLEKHG1, PLEKHG4, PLEKHG4B, PLEKHM1, PLIN1, PLIN2, PLLP, PLPP3, PLPPR4, PLPPR5, PLVAP, PLXNA4, PNPLA3, POM121, POPDC1,
POPDC3, POTEI, POU2F2, POU3F3, POU4F1, PPARG, PPFIA2, PPFIBP1, PPM1F, PPP1R15A, PPP1R16B, PPP2R3A, PRCP, PRDM1, PRDM15, PREX1, PREX2, PRKAA2, PRKAR1B, PRKAR2B, PRKCA, PRKCH, PRKCSH, PRKG1, PROB1,
PRPH2, PRR16, PRR29, PRRX1, PRSS12, PRXL2A, PRXL2B, PTCHD1, PTCHD4, PTGER2, PTH1R, PTK2, PTMA, PTN, PTP4A3, PTPN13, PTPRD, PTPRE, PTPRM, PTPRN, PTPRN2, PTPRS, PWWP2B, PXDN, PYGB,
PZP, QPRT, RAB13, RAB15, RAB38, RAB3B, RAB40C, RAB4A, RAB5B, RAD54L2, RADX, RAI1, RAI14, RAI2, RALB, RALGAPA2, RALGDS, RAMP2, RAP1GAP2, RAPGEF1, RAPGEF2, RAPGEF3, RAPGEF4, RAPGEF5, RASA3,
RASA4, RASA4B, RASAL3, RASGRF2, RASGRP3, RASIP1, RASL10B, RASSF2, RASSF9, RBBP9, RBFA, RBFOX2, RBM24, RBMX, RBP1, RBP4, RBPMS, RCAN1, RCAN3, RCBTB1, RCN1, RDH11, REEP2, RELL1, RELN,
RENBP, REPIN1, REPS1, RERE, RFLNB, RFTN2, RFX8, RGL2, RGMB, RGS12, RGS3, RGS5, RGS7BP, RHOBTB1, RHOJ, RHPN1, RIN2, RIN3, RNASE1, RND1, RNF115, RNF128, RNF138, RNF144A, RNF144B,
RNF145, RNF146, RNF152, RNF180, RNF182, RNF20, RNF227, RNF38, ROBO1, ROBO2, ROBO3, ROBO4, RP9, RPH3AL, RUNX1T1, RUNX2, RUNX3, RUSF1, S100A13, S100A4, S100A6, S1PR1, SAE1, SALL2, SAMD12,
SAMD14, SAMD4A, SAMD4B, SAMD5, SASH1, SATB1, SATB2, SAV1, SAYSD1, SBSN, SCARA3, SCARF1, SCCPDH, SCD, SCHIP1, SCN10A, SCN1B, SCN8A, SCNN1B, SCRN1, SCUBE3, SDC1, SDC2, SELENOP, SELENOW,
SEMA3A, SEMA3F, SEMA3G, SEMA5A, SEMA6A, SEMA6B, SEMA6C, SEMA6D, SEMA7A, SEPTIN5, SERPINB6, SERPINB7, SETBP1, SFMBT2, SFRP1, SGIP1, SH2B3, SH2D3C, SH3BP2, SH3BP5, SH3TC2, SHANK1, SHANK2, SHANK3, SHC2,
SHE, SHISA3, SHROOM2, SHROOM3, SHROOM4, SIN3A, SIPA1L2, SIRPB2, SIX1, SIX4, SKAP2, SLC12A6, SLC13A4, SLC14A1, SLC1A1, SLC1A4, SLC22A17, SLC25A21, SLC25A45, SLC26A9, SLC27A1, SLC29A4, SLC35E2B, SLC38A1, SLC39A4,
SLC45A4, SLC4A8, SLC7A14, SLC8A1, SLC9A9, SLCO2A1, SLCO4A1, SLFN13, SLITRK2, SLITRK5, SMARCC1, SMARCC2, SMARCE1, SMOC1, SMOX, SMPDL3A, SMURF2, SNAI2, SNAP25, SNCAIP, SNED1, SNN, SNRK, SNRPA1, SNTB1,
SNX18, SNX22, SNX29, SNX9, SOAT2, SOBP, SOCS2, SOCS3, SOD3, SORD, SOX11, SOX12, SOX18, SOX5, SOX7, SOX9, SP2, SPAAR, SPAG5, SPARCL1, SPATA13, SPATC1L, SPATS1, SPINK5, SPNS1,
SPNS2, SPOCD1, SPON2, SPRED2, SPRY2, SPRY4, SPTA1, SPTBN2, SPTLC2, SQLE, SREBF2, SSBP2, SSBP3, ST13, ST6GAL1, ST6GALNAC3, ST6GALNAC6, ST8SIA4, STAB1, STARD8, STARD9, STC1, STEAP1, STEAP1B, STEAP2,
STK11, STK32B, STK35, STMN1, STMN3, STN1, STRBP, STX10, STX3, STX6, STYK1, SUCNR1, SULF2, SULT1C4, SUN1, SV2A, SVIL, SYBU, SYNE3, SYNGAP1, SYNJ2, SYNM, SYT1, SYT12, SYT16,
SYT17, SYT7, SYTL2, SYTL5, TACC2, TACSTD2, TAF1, TAF1L, TAL1, TAMALIN, TBC1D1, TBC1D14, TBC1D17, TBC1D30, TBC1D8, TBC1D9, TBKBP1, TBL1X, TBX1, TBX2, TBX3, TBX5, TBXAS1, TCEAL9, TCF21,
TCF7, TCF7L1, TCF7L2, TEAD2, TEF, TENM3, TENM4, TENT5C, TESK2, TGIF2, THRA, THSD7A, TIE1, TIMP2, TIMP3, TIPE1, TJP2, TLE2, TLL1, TM4SF1, TM4SF18, TMC6, TMC7, TMC8, TMCC3,
TMEFF2, TMEM108, TMEM119, TMEM132B, TMEM150C, TMEM158, TMEM163, TMEM185B, TMEM200A, TMEM200C, TMEM235, TMEM255B, TMEM26, TMEM273, TMEM35A, TMEM53, TMEM88, TMEM97, TMOD1, TMSB15B, TNFAIP2, TNFRSF10C, TNFRSF10D, TNFRSF11A, TNFRSF14,
TNFRSF19, TNFRSF1B, TNFRSF25, TNFRSF6B, TNFSF10, TNNC1, TNRC6A, TNRC6C, TOX, TOX2, TP53I11, TP53INP2, TPGS1, TRAF1, TRAF7, TRAK1, TRERF1, TRHDE, TRIB1, TRIB2, TRIM3, TRIM65, TRIOBP, TRNP1, TRPA1,
TRPC6, TRRAP, TSC22D1, TSEN54, TSHZ3, TSPAN11, TSPAN12, TSPAN15, TSPAN18, TSPAN7, TTC28, TTC32, TTC7B, TTLL10, TTLL11, TTYH3, TUB, TUBA1A, TUBG2, TULP3, TUNAR, UACA, UAP1L1, UBE2E1, UBE2E2,
UBE2E3, UBE2R2, UBE4B, UBQLN4, UBR5, UCP2, ULK1, UNC5D, UNK, USHBP1, USP13, USP2, UST, VASH1, VASH2, VAT1L, VCL, VEGFB, VEGFC, VEZF1, VPS37B, VPS8, VSIG1, VSIG10, VSTM4,
VWA5A, VWCE, VWF, WASF2, WDFY2, WDFY4, WDR17, WDR19, WDR27, WDR62, WDR91, WFS1, WLS, WNK3, WNT5A, WNT5B, WNT9A, WSB1, WSCD1, WWC1, XPO7, XRRA1, XYLT1, YAP1, YPEL2,
YWHAE, ZBED1, ZBTB46, ZCCHC14, ZCCHC24, ZDHHC22, ZEB1, ZEB2, ZFP36L2, ZFP37, ZFP62, ZFTA, ZFYVE9, ZMAT1, ZMIZ1, ZNF117, ZNF217, ZNF219, ZNF3, ZNF366, ZNF385D, ZNF436, ZNF469, ZNF511, ZNF516,
ZNF521, ZNF532, ZNF608, ZNF618, ZNF704, ZNF711, ZNF761, ZNF804A, ZNF853, ZNG1B, ZNRF1, ZRSR2, ZSCAN2, ZSCAN26

Study: GSE233679
